Gene set: Carbimazole-400 mg/kg in Water-Rat-Liver-1d
Species: Rattus norvegicus
Database: Enrichr library DrugMatrix
Set type: genes differentially expressed in rat or human cells and tissues after a compound
Resource: https://ntp.niehs.nih.gov/drugmatrix/

Up-regulated or higher (305):
Akr1c14, Dus1l, Tent2, Cyp2c6, Enpp2, Ephx1, Sars1, Pgk1, Pdia4, Csad, Mrpl28, Abcb6, Cstb, Hacl1, Mtarc1, Fem1b, Mbl1, Rexo2, Sft2d2, Isca2, Gstp1, Mpnd, Acsm2, Uso1, Kat2b,
Ntmt1, Slco2b1, Psmb7, Ap2m1, Psme2, Macrod1, Slc27a2, Ppa1, Pyroxd2, Cxcl9, Nsun2, Stat2, Glyatl2, Nedd8, Selenop, Ap3m1, Diaph1, Selenof, Hnrnpm, Acy1, Copb2, Churc1, Pitpnb, C5l1, Yrdc,
Nr1i2, Rps15, Eif5, Slc10a1, Akr1d1, Rpl23, Mgat4b, Sult1e1, Mrps33, Acsl4, Cert1, Rab11a, Baat, Copa, Mrfap1, Bri3, Eif4a1, Tbce, Babam2, Cyp7a1, Nptxr, Aadac, Tmed9, Mgat2, Actl6a,
Atp6ap2, Bpnt1, Cmbl, Gstm1, Tmem223, LOC364802, Selenbp1, Ola1, Herpud1, Dync1li2, Fth1, Pgam1, Acadm, Rack1, Serping1, Reep6, Dnmt1, Tmem205, Hspe1, Hspa8, Man2c1, Ipo7, Dhtkd1, Sptlc1, Rbis,
Vtn, Pcca, Ptgr1, LOC100125365, Gc, Ivns1abp, Rpl39, Alcam, Tcp1, Slc6a13, Ddc, Pah, C13h1orf115, Hp, Prelid1, Uox, Hsd17b6, Decr1, Clu, Agxt2, Hrg, Ankrd46, Nqo1, Fahd1, Prkar2a,
Rpl10a, Prkd3, Mrps23, Tmem14c, Rps6, Jade1, Tfrc, Acaa1b, Dpyd, Pxmp4, Trappc13, Rpl10, Scarb1, Mrpl16, Fbxw5, Tst, Ubl3, Urod, Fmo5, Gstt3, Itpa, Shmt2, Ugt2b15, Tprg1l, Emc10,
Rpl12, Gsta2, Fam91a1, Furin, Snx5, Adi1, Rpsa, Timm8a1, Nipsnap1, Echs1, C1qa, Rbm10, Ammecr1l, Sdf2l1, Numb, Cdv3l1, Inhbe, Stat3, Hspb8, Pnp, Fam98a, Maob, Mpst, Cavin3, Mrpl15,
Prps1, Use1, Ugdh, Hadhb, Acadvl, Sccpdh, Acaa2, Usp18, Slc25a3, Derl1, Mtarc2, Sds, Bcap31, Pmpca, Ssx2ip, Nnt, HSD3B, Tnfaip1, Son, Stip1, Mcee, Nherf1, Nit2, LOC120101643, Tspan12,
Dpys, Map2k5, Ahcy, Mst1, Slc2a2, Psme1, Cmpk1, Bckdhb, Slc22a18, Tmem256, Stag1, Srp68, Aldh3a2, Canx, Taldo1, Pdcd6ip, Ttc19, Btbd1, G0s2, Cyp2e1, Uqcrc2, Mcm3ap, Spcs3, Serpina10, Baz1b,
Eef2, Rnpep, Cp, Nedd4, Ung, C1qc, Klc4, Serp1, Rbm8a, Adh1c, Ak3, Dnaja2, Tmed7, Cpn1, Prodh2, Wdr13, Txn1, Dnpep, RGD1564906, Gamt, Akr1c3, Anapc2, Stbd1, Ube2b, Cops4,
C4bpa, Zdhhc16, RGD1561181, Dnajc15, Mrps7, Sec23b, Comtd1, Serpina3n, Tuba1b, Hadh, Khk, Ldhal1, Slc39a4, RT1-Da, Sod2, Plpbp, Gpat4, Cyp1a2, Cyb5a, Pgrmc1, Orm1, Cldn3, Phb2, Hprt1, Bola1,
Psmd2, Cept1, Hsd17b2, Stap2, Uba2, C5h1orf50, Pigr, C1qbp, Sdhb, Haao, Eif2s1, Rps17, Sae1, Akr1a1, Tmub1, Mtus1, Pbld1, Ftcd, Nek6, Slc22a1, P4hb, Apoe, UGT1A6, Ces1c, Ppp1cb,
Wdr12, Slc25a10, Tmed2, Akr7a3, Cdh17

Down-regulated or lower (295):
Aadat Abhd14b Abhd8 Abi1 Abtb2 Acat1 Acox2 Acsl1 Acta2 Adhfe1 Adipor2 Adora3 Adtrp Agt Akap4 Alb Aldh6a1 Amacr Amfr Ang Apcs Apoa1 Apoa2 Apoa5 Apoc1
Araf Arhgef19 As3mt Asgr1 Asic3 Atp5f1a Atp5f1c Atp5mc3 Atp5mf Atp5pb Atp5po Atp6v0b Avpr1a Azgp1 Bach1 Banf1 Bmal1 Bud31 Bzw1 C18h18orf32 C1s C2 C3 C4bpb C9
Ca3 Carhsp1 Cbs Ccl6 Cd14 Cdc42 Cdc50a Cdo1 Cela1 CES5 Cfi Chka Chpt1 Chst10 Cib1 Cideb Clcn1 Clpx Clta Cnih4 Comt Cops9 Cpb2 Creg1 Crem
Crym Csrp1 Cth Ctsc Cxcl12 Cyp2a2 Cyp2c11 Cyp2c22 Cyp3a18 Cyp3a23-3a1 Dcxr Depp1 Dhrs3 Dusp2 Ebp Ebpl Eci3 Eef1b2 Enpp3 Etfb F10 Fabp1 Fabp7 Fads1 Fah
Fam162a Fbp1 Fcgrt Fcna Fermt2 Fetub Fgb Fmo1 G6pc1 Gabarap Gck Gckr Ghdc Gjb1 Gk Glod5 Glul Gnmt Grhpr Grpel1 Gsta3 H1f0 Hao2 Hhex Hibadh
Hmga2 Hmgn1 Hnrnpk Hsbp1 Hsd3b7 Hspa5 Iah1 Ibsp Icam1 Idi1 Insig2 Itih3 Itih4 Kank1 Katnbl1 Kcna2 Kynu Lamp1 Lcat Ldha Lipc Litaf LOC302085 Lrp1 Lrpap1
Lypla1 Manf Masp2 Me1 Mgat3 Mgst1 Mmp2 Mpc1 Mrpl41 Mrps35 Mrps5 Msmo1 Msrb1 Ndfip1 Ndufa3 Ndufa5 Ndufb10 Ndufb5 Ndufb7 Ndufs2 Ninj1 Nipsnap3a Nit1 Nlgn2 Nme2
Nr1h4 Nrep Nsdhl Nt5e Nudt4 Nupr1 Osgin1 Otc Pabir1 Pacc1 Park7 Pccb Pck1 Pdcd6 Pdia3 Pecr Pemt Perp Pgap6 Phlda3 Pkdcc Pklr Plbd2 Plg Plpp3
Pmvk Pnrc1 Pon1 Popdc2 Ppdpf Ppp1r3c Prdx1 Proc Prph Psma4 Psma6 Psmb2 Psmd6 Psmg1 Pts Pttg1ip Pxmp2 Rab38 Rab5if Ran Rarres2 Rbp1 Rcl1 Rdh11 Rdh7
Retsat RGD1565157 Rida Rnase4 Rnf128 Rnf5 Rnls Rpl32 Rpl6 Rps10 Rps11 Rps20 Rps3a Rps6kb1 Rps8 Rrp7a S100a16 S100b Sar1b Sdc2 Serpina3c Serpina3m Sert1 Sigmar1 Sirt5
Slc22a7 Slc25a30 Slc37a4 Smad5 Smpdl3a Snw1 Sparc Spp2 Srd5a1 Srrm2 Srsf11 Srsf5 St3gal6 Stard10 Sub1 Sult1a1 SULT1C1 Sult2a1 Swi5 Tln2 Tm4sf4 Tmbim6 Tmem135 Tmem150a Tmem176a
Tmem97 Tpt1 Tram1 Trir Tsc22d1 Tsku Tspan31 Ttn Upb1 Uqcrh Urah Usp3 Vps29 Vps51 Wdr83os Wfdc2 Xylb Ywhag Zfp36l1 Znrf1
